LJP008 PC3 24H-GSK-461364-0.37
Homo sapiens, Enrichr library LINCS L1000 Chem Pert

Set type: genes differentially expressed after treatment with a drug or compound
Resource: https://clue.io/

Up-regulated or higher (27):
- CDC20 (cell division cycle 20)
- PLAGL1 (PLAG1 like zinc finger 1)
- KRT14 (keratin 14)
- CHI3L1 (chitinase 3 like 1)
- CLDN3 (claudin 3)
- DKK1 (dickkopf Wnt signaling pathway inhibitor 1)
- PHLDA1 (pleckstrin homology like domain family A member 1)
- STK10 (serine/threonine kinase 10)
- CYP1B1 (cytochrome P450 family 1 subfamily B member 1)
- ETV5 (ETS variant transcription factor 5)
- ZFP36L2 (ZFP36 like 2 zinc finger CCCH-type)
- YTHDF1 (YTH N6-methyladenosine RNA binding protein F1)
- DLC1 (DLC1 Rho GTPase activating protein)
- CCN2 (cellular communication network factor 2)
- TSPYL5 (TSPY like 5)
- PCSK1N (proprotein convertase subtilisin/kexin type 1 inhibitor)
- AREG (amphiregulin)
- ALCAM (activated leukocyte cell adhesion molecule)
- NEFM (neurofilament medium chain)
- KPNA2 (karyopherin subunit alpha 2)
- G3BP1 (G3BP stress granule assembly factor 1)
- TCL1A (TCL1 family AKT coactivator A)
- PROM1 (prominin 1)
- XIST (X inactive specific transcript)
- PEG10 (paternally expressed 10)
- CCN1 (cellular communication network factor 1)
- AURKA (aurora kinase A)

Down-regulated or lower (54):
- CAMK2N1 (calcium/calmodulin dependent protein kinase II inhibitor 1)
- PCCB (propionyl-CoA carboxylase subunit beta)
- LUM (lumican)
- HLA-F (major histocompatibility complex, class I, F)
- FGFR2 (fibroblast growth factor receptor 2)
- EIF1AY (eukaryotic translation initiation factor 1A Y-linked)
- CALR (calreticulin)
- ADH1B (alcohol dehydrogenase 1B (class I), beta polypeptide)
- PRKAR2B (protein kinase cAMP-dependent type II regulatory subunit beta)
- TSPAN31 (tetraspanin 31)
- ANG (angiogenin)
- CRIP1 (cysteine rich protein 1)
- TRD (T cell receptor delta locus)
- CAST (calpastatin)
- CSTA (cystatin A)
- S100A9 (S100 calcium binding protein A9)
- ENO2 (enolase 2)
- SERPINB2 (serpin family B member 2)
- C7 (complement C7)
- SPARC (secreted protein acidic and cysteine rich)
- SLC75A1 (solute carrier family 75 member 1)
- RPS4Y1 (ribosomal protein S4 Y-linked 1)
- CLU (clusterin)
- TCN1 (transcobalamin 1)
- DEPP1 (DEPP autophagy regulator 1)
- PLBD1 (phospholipase B domain containing 1)
- LYZ (lysozyme)
- RNASE4 (ribonuclease A family member 4)
- DDX3Y (DEAD-box helicase 3 Y-linked)
- NIBAN1 (niban apoptosis regulator 1)
- S100P (S100 calcium binding protein P)
- PCNA (proliferating cell nuclear antigen)
- MAOA (monoamine oxidase A)
- TYMS (thymidylate synthetase)
- PSMB9 (proteasome 20S subunit beta 9)
- TMSB15A (thymosin beta 15A)
- MS4A3 (membrane spanning 4-domains A3)
- HBB (hemoglobin subunit beta)
- ELANE (elastase, neutrophil expressed)
- EPS8 (EGFR pathway substrate 8, signaling adaptor)
- TNFSF10 (TNF superfamily member 10)
- CENPU (centromere protein U)
- COMT (catechol-O-methyltransferase)
- KDM5D (lysine demethylase 5D)
- SPON2 (spondin 2)
- CA2 (carbonic anhydrase 2)
- SYNE2 (spectrin repeat containing nuclear envelope protein 2)
- FABP4 (fatty acid binding protein 4)
- SCD (stearoyl-CoA desaturase)
- CCDC85B (coiled-coil domain containing 85B)
- CFH (complement factor H)
- HBE1 (hemoglobin subunit epsilon 1)
- PCLAF (PCNA clamp associated factor)
- MCM6 (minichromosome maintenance complex component 6)
